SLC25A40
Homo sapiens, CM4AI KOLF21J CRISPRi Gene Perturbation Atlas, Harmonizome

Up-regulated genes (9):
ABCC11, ACADS, CDK17, CLDN1, NPIPB7, PAG1, STXBP6, TNFRSF10C, TUBB2A
